Gene list: Genes Down-Regulated In Influence Of Hsp90 Inhibitor On Expression In WT Mice GSE29681
Species: Mus musculus
Database: Enrichr library HDSigDB Mouse 2021
Study: GSE29681
Set type: gene signatures collected for Huntington's disease research
Resource: https://www.hdinhd.org/

Genes (1499):
Ndufa3 Cggbp1 Gimap1 Slc33a2 Fen1 Pde12 Greb1l Taf9 Klf2 Cd164l2 Bcat1 Fbxo42 Kcnq4 Plekhh3 Zfp30 Spcs3 Snx22 Ing1 Gtpbp3 Plcb4 Thyn1 Rcor3 Dnpep Tubb3 Sdhaf4
Lamtor3 Bmp7 Dexi Fam107a Epha7 Ddit4l Rnf168 Gpc6 Cerk Ehbp1 Fzd2 Tmem82 Selenoh Got2 Synj2bp Exosc6 Slc27a2 Tigd2 Cstb Plekhf2 Tmem219 Smad7 Poldip2 Rmp64 P2ry6
Rbbp6 Afg2a Slc27a3 Glul Nxph2 Enho Banp Aacs Lyzl6 Klhl21 Uqcc2 Rnf115 Ndufa13 Pde3b Map3k8 Pcf11 Spry4 Svil Hemgn Krt12 Ripk1 Zyg11b Abhd14a Tnmd Tcf7l1
Slc41a1 Inafm2 Lzts2 Preb Rcl1 Zranb3 Fbxl20 Tmem218 Cyb561 Riox1 Pgd Klf6 Itsn1 Ccdc28b Ldoc1 Tnks2 Adgrl3 Fcsk Adipor2 Odam Rhou Myo5b Prdx2 Mfsd12 Acsm3
Serpina5 Adamtsl2 Slc35a5 Phyhd1 Fkbp1a Kcnd3 Abhd18 Capn15 Ppif Slc7a4 Tmem204 Rnf11 Klhl9 Wdr75 Tmem150c Atg101 Cgrrf1 Jak2 Strbp Usp50 Arhgap42 Dus1l Abcb10 Asic1 Pglyrp1
Esyt1 Lyar Ccs Incenp Zdhhc6 Trappc6a Dhodh Trpc4 Edil3 Rpp25l Plpp6 Rhebl1 Rasl11b Plin4 Ctsa Nagk Scn5a Coprs Mtmr4 Grpel2 Fbxo16 Cpeb2 Dyrk3 Bag5 Enc1
Eif2d Ptcd2 Tm4sf5 Pomt2 Stau2 Gpr83 Pkp2 Exoc4 Fam20b Coq10b Rbm10 Cplx1 Dtx2 Papolb Zc3h12c Lhfpl5 Poldip3 Dnajc19 Nme1 Unc5c Tuba1b Wac Ccm2 Otud5 Triqk
Myorg Gli2 Polr1d Narf Mcm3 Skp2 Mogs Cog1 Jpt1 Nf2 Iqcb1 Acsl5 Ccdc184 Zic3 Dusp15 Eif2b2 B3galnt2 Abcg4 Shisa5 Nans Tiparp Slc25a36 Gpr61 Slc45a4 Fn1
Cyb561a3 Fam120a Rgs3 Capg Kcnmb2 Fdx2 Syt1 Pigx Bcl6 Miga2 Asb8 Rnf207 Camk4 Ubtd2 Insl5 Edem3 Czib Arhgef25 Ube2j2 Usp42 Wnt9a Sox12 Taf6 Trmt6 Lrba
Hint2 Plk4 Mrm3 Ndufa12 Ahnak Nxpe3 Zbtb17 Has3 Gng4 Nsmf Cdk3 Rnf125 Thap12 Stard8 Hrh3 Ttyh3 Arhgap6 Coq8a Cdc7 Cops7b Arrdc1 Gpc5 Pbp2 Kcnj3 Ptchd1
Mycbp2 Timeless Ets1 Klhdc8a Smyd4 Tcf19 Tomm34 Abracl Dmac1 Fgfr3 Prkg2 Acad8 Ubn2 Slc9a6 Ninj1 Endou Cep164 Aen Tmed4 Rlim Ikzf2 Paqr5 Mansc1 Avpi1 Bicd2
Steap2 Klc4 Romo1 Elmo2 Rnf217 Ero1b Mpv17 Atxn10 Scfd2 Fastkd3 Abcc4 Ptdss2 Sec61b Suclg2 Men1 Strip2 Daglb Map3k10 Phf7 Dock9 Dlat Odf2 Kcnmb4 P2rx3 Ciart
Gpr153 Zdhhc16 Abhd10 Etnppl Stard4 Zic1 Syt12 Mctp2 Nt5e Kank3 Amn Zcchc17 Ntan1 Eci3 Cd14 Ndufb8 Nudt22 Adrb2 Tmpo Cmtm8 Ptrh2 Cdk13 Sncb Slc25a18 Rnasek
Mxd4 Rbm3 Ppara Polrmt Riok3 Smarcd2 Tlcd3b Mtor Ccnb2 Tent4a Upp2 Usp48 Cox7a2 Nrros Egln2 Bckdhb Cdk5r1 Nostrin Dnajc2 Dbndd1 Dcun1d5 Lamtor1 Mchr1 Pcdh10 Cdc45
Ice1 Git2 Tcim Slc38a10 Lamp5 Hr Lrrc8c Ppp6c Hcfc2 Tyw3 Rp9 Sclt1 Armcx2 Sult1a1 Pf4 Timm10b Cox7a2l Rhno1 Erich3 Fastkd1 Rbms2 Chrna4 Azin2 Chsy1 Gjb6
Ankrd39 Tpk1 Ndufb6 Lmo3 Slc4a11 Ccny Tmem147 Kcng1 Plxna4 Nifk Utp18 Rassf10 Slc35e4 Gga2 Sgcb C1qb Eif1b Kdm2b Chrdl2 Chmp5 Ttc39c B4galt2 Ola1 Fbll1 Inpp4b
Hagh Srgap2 Pou3f2 Svbp Sf3b5 Ptpn12 Sos1 Dyrk1a Klhl32 Ptges2 Cog8 Cnot4 Ptpn2 Fbxo34 Wdr33 Cpeb4 Thap2 Uqcr10 Mthfd1 Fabp3 Trib1 Mien1 Bcar1 Hsd17b4 Kdm5c
Reep5 Acp6 Pdss2 Mgat4a Klhl24 Igdcc3 Cby1 Pigl Vcpip1 Slco4a1 Ebf2 Fbxo3 Nt5m Ppp1cc Cntn1 Hsd17b10 Pag1 Pla1a Tmem256 Slc8a1 Iqce Pgm1 Slc7a6 Pgk1 Bzw2
Zbtb34 Trmt61a Dpy19l3 Mrap2 Iqsec2 Ndufb11b Spacdr Tbc1d4 Cox6b1 Foxo3 Cbr3 St6galnac4 St6galnac2 Tra2a Tex10 F13a1 Idh3b Klhl40 Tti1 Llgl2 Ydjc Islr Npy5r Chka Smim11
Derl3 Rps6ka5 Pptc7 Bace1 Crip1 Camta1 Fancm Stac3 Fmn1 Grk6 Shroom2 Uba6 Chst2 Map3k4 Per1 Rtn4rl1 Cdk16 Dmrtb1 Hivep3 Ank1 Fzd3 Rab3ip Sulf2 Lmln Prelid1
Chmp1b Amer3 Zxdc Epha2 Ttc13 Fbxo28 Chac2 Ppfibp1 Wapl Arhgap39 Hapln1 Spmip11 Kpna2 Osbpl2 Fbxo10 Ica1l Hspa12b St8sia6 Spire1 Manf Ccdc6 Cd8a L2hgdh Tbpl1 Rhbdf1
Rbm15 Cdh7 Rcan1 Ptpn9 Pstk Kbtbd4 Uqcrh Hint1 Abcg2 Cyth3 Nudt8 Fbxo31 Marchf2 Bag1 Htr1d Ints5 Bcs1l Wdr19 Apex1 Ankrd33b Bcl2 Postn Acot11 Mb21d2 Nhlh2
Mmd2 Mcl1 Per2 Sftpc Kcnc1 Snx7 Naa30 Clic6 Smim7 Mipep Ppm1f Mppe1 Dbp Polg Myadm Tdrd3 Plekhg5 Nme5 Wsb2 Stmn3 Rusc1 Zxdb Crot Camkk2 Ccm2l
Adam12 Smpd4 Cnot6l Cipc Slc22a7 Lasp1 Pttg1ip Smc5 Limd1 Sfrp5 Tcea2 Clmn Clec2l Ankrd34b Nfkbia Obi1 Fbxw8 Ndst3 Rgcc Slitrk4 Syt7 Cdc42ep3 Psmb10 Insm1 Nrip1
Ptprj Ndufv1 Mfsd2a Idh3g Htra2 Sms Cdc42se1 Nxn Plekhs1 Ankhd1 Pdgfa Trib2 Ung Sesn1 Adcy3 Slc35f4 Dclre1b Rab26 Rnf8 Stk32b Dusp5 Timp4 Xpc Sirt5 Rspry1
Fabp5 Cops9 Gale Paqr8 Phf10 Tnip2 Phip Fancb Akap5 Mrpl11 Ints8 Btf3 Btnl9 Birc2 Paxip1 Atp2a2 Ipmk Pank1 Tsnax Luc7l3 Fkbp1b Ifi35 Pcbp3 Safb Rnaseh2c
C2cd2 Klf9 Arhgef3 Mroh1 Nr4a3 Vps13a Zswim3 Glb1 Slc22a8 Ntpcr Asph Ndufs4 Cast Eola1 Skor1 Rhobtb2 Igfbp3 Il2 Nmd3 Kcnj10 Prmt6 Ppp1r13b Dram1 Brk1 Cenpm
Mxra7 Ift122 Nefh Ddx46 Ptbp2 Ophn1 Plekha8 Rap2b Plxna2 Dtnbp1 Btbd1 Vwf Cmtm3 Sema4f Cep85 Slc25a19 Ankrd29 Trappc1 Smim3 Celf4 Trappc14 Myl12b Deaf1 Limk2 Snai3
Ndufb2 Poglut2 Abt1 Nhp2 Stimate Eva1a Ajap1 Dancr Prf1 Polh Dnajc4 Lbr Fam78a Cnot11 Cep78 Ethe1 Atp13a2 Hdhd3 Nthl1 Hnrnpu Crispld2 Vma21 Sugp1 Ark2c Ccdc28a
Phf23 Dym Sin3a Shld1 Dok7 Cdkn1a Vwc2 Map3k9 Endod1 Ccnjl Mrpl33 Phf13 Tbc1d32 Rhpn2 Ugdh Clta Mrpl44 Ift43 Xist Ube2z Notch1 Aida Runx1t1 Clip1 Fbxw7
Arl4d Lgi2 Zbtb8b Dnmt1 Prss54 Cblb Zfand5 Rc3h1 Lrrc61 Wipf3 Fbxl18 Traf6 Prkcb Flvcr1 Kat2a Nt5c Fbln1 Polr3k Fmo2 Kndc1 Srprb Rasl10a Vps45 Mrps23 Rap2c
Rnf157 Elob Tmem191 H2aj Hes5 Acat2 Emc9 Polr2l Pde7a Csnk1e Nsg1 Ap1g1 Ppp1r13l Gba2 Ipp Arhgap18 Prkn Slc44a2 Tmem230 Cxcl14 Itih5 Pomgnt2 Pgp Ptgs1 Usp2
Hps4 Brinp1 Utp15 Kctd6 Sigmar1 Msh6 Cables1 Amacr Dmd Hsd17b11 Pclo Rmdn1 Nim1k Lfng Otud7b Map2k5 Sdha Mlip Rapgef3 Sorbs2 Grip2 Wnk2 Smad1 Gimap6 Ralb
Afap1l1 Oma1 Dnah17 Agrn Scaf8 Wnt2 Uqcr11 Prmt8 Mif Cavin1 Mab21l1 Nt5dc3 Cspg4 Kcnn2 Pars2 Ets2 Rgs19 Bdh1 Mycbp Ttc21b Mpp7 Zdhhc3 Dcaf10 Fstl1 Slc29a4
Ramp2 Nus1 Rfxap Sh2d3c Tlr7 Pofut4 Mrpl41 Fam227b Tmem88 Sirt3 Pcgf6 Kcnv1 Tmod3 Cyfip1 Lamc3 Idh2 Gja4 Higd2a Armc6 Cetn2 Wee1 Crh Zbtb16 Vps37a Glra1
Osbpl11 Paqr7 Gata2 Ehd1 Spata13 Hnf4a Txnrd2 Nr1h4 Pitx3 Tcerg1l Parp1 Crebzf Mfn1 Plxnb1 Rars2 Il1rap Cmc2 Acacb Syde2 Gli1 Galnt7 Htra1 Ldhb Itpk1 Farp1
Nr6a1 Ccnd2 Bcor Esrrg Nrip3 Cops6 Vit Scaf4 Rerg Setd4 Trim2 Pus1 Ttpal Armc2 Tgm2 Dpp10 Slc11a2 Ndufaf4 Rnf26 Nxt1 Carnmt1 Tmem74b Dctpp1 Pigq Fbh1
Ppp3r1 Dydc2 Uckl1 Oaf Rnf24 Aifm1 Fgd1 Rnf170 Ctu1 Tufm Sod1 Riiad1 Ccdc102a Faxc Hif3a Ccdc134 Sugp2 Raf1 Rrp1b Ggnbp2 Rabepk Prxl2a Tsc22d1 Suv39h2 Ptchd4
Nedd9 Ccnyl1 Helz2 Lamtor5 Ost4 Nfatc2 L3mbtl3 St8sia1 Ankrd37 Ppp1r2 Znrf2 Cisd3 Snrnp25 Hbegf Celsr2 Smox Dpysl3 Purg St7l Ttyh1 Ndufc2 Zglp1 Zc2hc1c Kdm1a Igkc
Dolk Lrrfip2 Akain1 Ankrd23 Csnk1g3 Kbtbd8 Gspt2 Cntnap2 Inha Gbp7 Rad50 Sall3 Kifc3 Ccdc141 Dennd3 Asz1 Arhgap44 Tmem64 Acyp1 Afg3l2 Rab40c Prickle2 Adcy8 Pxdc1 Kif27
Cyb5b Pcif1 Mis18a Tmem117 Bdp1 Cox5a Nudcd3 Itga10 Nubpl Tcn2 Tmcc2 Cpt2 Krtcap2 Lyplal1 Ppp1r3g Grn Hcfc1r1 Kcnu1 Snx16 Frmd6 Btbd6 Myo1c Ndufv3 Pde4d Pxylp1
Rpain Tmem25 Mlx Ralyl Tprn Slc35b2 Erc2 Edem1 Usp3 Prpf4b Sqle Mad2l1bp Mrpl30 Vstm2b Inka2 Eloa Klf4 Tle1 Angptl4 Dtymk Sox11 Gstt1 Wdr59 Kcnn1 Mgp
Aprt Acer2 Scnm1 Tpst2 Gmpr Fbxo33 Timm44 Wdr3 Atox1 Sun2 Il7r Tnik Lman1 Cers5 Cdh22 Homez Mrpl34 Jsrp1 Hmgn3 Frat2 Pnpla2 Spink8 Rab42 Ncapd2 Rnf166
Snx24 Col8a1 Ccdc24 Gpr146 Dnai1 Gsto1 Pom121 Gmps Atl2 Zbtb2 Saysd1 Tollip Csrnp1 Endog Cenpe Gpsm1 Fgf18 Dap3 Eef1akmt1 Nrxn1 Camsap3 Ing2 Slbp Nop2 Zap70
Msh2 Vipr2 Oxld1 Cdc73 Cbr1 Dgkz Wfs1 Kbtbd7 Ift27 Klhl22 Stx3 Tsc22d3 Ctxn2 Ldlrap1 Ccne1 Pitpnm1 Cttn Sestd1 Ubald2 Plcxd2 Pim3 Pcsk9 Hspb3 Phf14 Polr3e
Nbeal2 Srr Gabarapl2 Pgr Prdm2 Uck2 Farp2 Ccng1 Gart Cadm3 Eef2k Prmt9 Glrb Utp25 Ythdf1 Chchd6 Tekt4 Trio Tnk2 Mon1a Ndufa11 Sox13 Nrbf2 Phka1 Klhl28
Atp10a Elavl2 Xdh Smyd2 Fdft1 Tlcd4 Rpl37a Dock6 Iffo2 Emsy Smcp Ksr1 Adcyap1 Mims1 Gng13 Gch1 Elp3 Chd1 Col23a1 Ntn1 Castor1 Hadhb Hectd2 Mgst3 Dusp7
Rab11fip5 Xbp1 Sack1d E2f1 Brinp3 Orai3 Camta2 Tmem107 Gskip Exoc6 Amhr2 Lsr Trappc2l Atg4d Gne Panx1 Tinagl1 Rpl31 Mtmr14 Arhgap24 Scrg1 Rasa1 Uvrag Reps1 Pdzd2
Flt3 Glycam1 Tmem150a C1qtnf12 Patj Pvalb Rhbdd3 Bcl11a Rpp21 Gpt2 Tysnd1 Vps37d Naa15 Tlcd1 Dctn1 Tmprss6 Tada2a Sir2l1 Pigt Nop10 Ubxn7 Uap1 Cep43 Trim45 Vdac3
S100a10 Wdr81 Cited4 Kcnk6 Gns Stpg1 Il20ra Tsc22d2 Lrrc14 H2az1 Chchd2l2 Lemd1 Col14a1 Gapvd1 Sox17 Ldha Fn3k Bhlhe40 Prdx6 Mcm4 Atp2b3 Pex6 Aph1a Gjc1 Bgn
Srf Nup98 Sdf2l1 Sult2b1 Zbtb9 Katnal2 Marcks Sdc4 Ldhd Ndufs8 Ccdc86 Ctdp1 Nanos1 Hdgfl2 Sema3g Tzmp1 Pard6a Armh4 Lrrc8a Slc26a6 Mis12 Tex30 Id1 Fkbp5 Tm7sf2
Sap30 Drp2 Crtac1 Smyd1 Tube1 Tacc2 Ripor1 Eif4ebp3 Slc61a1 Tm2d2 Rps6ka1 Tiam1 Rrp8 Sgk1 Nr2f6 Lig4 Ncf1 Cybb Slc25a34 Plagl2 Igsf23 Mertk Cds1 Gid4 Asb11
Impdh2 Wbp1 Hrob Chid1 Smim26 Ranbp10 Tmem263 Serf2 Limd2 Ube2t Nisch Lpp Pex11b Rai14 Flrt2 Mmp15 Fam117a Rbm15b Rnf17 Nfkbiz Cant1 Hyal2 Wdr44 Prkd2 Adam11
Ntng1 Heph Jakmip1 Urod Fam184b Lrrc42 Cpsf4 Frmd3 Plekhf1 Camkk1 Lsm10 Snap47 Ywhab Ifngr2 Dyrk2 Hibch Cklf Glrx5 Farsa Mfhas1 Capn7 Nudt16l1 Cebpd Tln1 Sac3d1
Rrs1 Cdk5rap3 Prodh Esam Sox5 Fgf9 Pcca Dcdc2b Kcnab3 Hck Mdh2 Mtus2 Atp6v1e1 Dad1 Haus3 Fbxo9 Mllt3 Scap Sacm1l Unc119b Tfcp2l1 Tuba1a Tnfrsf11a Krtap8-1 Tbc1d1
Vps26c Cep76 Poc5 Ddx25 Shc4 Tubb4b Rab33a Tssk2 Enah Gpr135 Dcbld1 Pprc1 Kcnf1 Adcy9 Pcmt1 Nicn1 Styx Pald1 Pigbos1 Slc41a2 Egfl6 Tpgs2 Gramd1b Mrtfa Tnfrsf25
C1qbp Kbtbd3 Map4k1 Col3a1 Psenen Speg Ccnd3 Utp4 Klhl25 Mvd Ccpg1 Lnx2 Dusp6 Frrs1 Rsph9 Dnajc21 Tspan4 Mknk2 Cdca4 Rcsd1 Slc2a1 Ldlr Hemk1 Kcnh5 Sdf2
Pcnx4 Btbd3 Lurap1 Cib1 Ttll5 Cenps Rasd1 Ppm1d Fip1l1 Usp36 Rasgrf1 Mmachc Gstm2 Fam217b Stradb Vasn Prdm11 Clgn Cks1b Acbd7 Mfap3l Zbtb11 Nup50 Zfpm1 Xpo5
Ddx10 Kcna5 Fsd1 Klhl8 Trim27 Pias3 Epha5 Urgcp Tbcd Fmod Kctd9 Acvr2a Diras2 Macrod2 Bcl9l Rfc2 Ankrd24 Mcrs1 Mthfd1l Pdf Tamalin Rfx7 Alkbh4 Fastkd5 Trmt5
Klf10 Tuba4a Vstm5 Dgkd Ndufc1 Vps4b P4htm Lhx6 Fzd4 Stab1 Ankrd9 Rin1 Chga Nin Corin Arf6 Ankrd27 Luzp1 Ccdc22 Stub1 Aplf Guca2b Rasgrf2 Plek2
